Organism: Homo sapiens
Source: Harmonizome dataset LINCS L1000 CMAP Signatures of Differentially Expressed Genes for Small Molecules
Set type: small molecule perturbation
Association: gene-small molecule associations by differential expression of gene following small molecule perturbation
Measurement: gene expression by L1000 assay

Increased expression (18):
ACSL3 CST3 CSTA CYP51A1 DDIT4 DHCR24 DHCR7 FASN G6PD HMGCS1 INSIG1 MSMO1 NSDHL SCD SCNN1A SQLE SSR4 TGFA

Decreased expression (1):
CCND2

Gene set: BRD-K71670746_-666_HT29_6.0_h_10.0_um
